# BRD-A58924247_2-[(chloroacetyl)(4-methoxyphenyl)amino]-N-cyclohexyl-2-pyridin-3-ylacetamide_PC3_6.0_h_10.0_um

Organism: Homo sapiens
Source: Harmonizome dataset LINCS L1000 CMAP Signatures of Differentially Expressed Genes for Small Molecules
Set type: small molecule perturbation
Association: gene-small molecule associations by differential expression of gene following small molecule perturbation
Measurement: gene expression by L1000 assay

Increased expression (102):
1060P11.3 ABCC1 ABHD4 ACKR3 AKR1C1 AKR1C2 ARHGEF2 ATF3 ATP2A2 BAG3 BTG3 CALML3 CD52 CD55 CDKN1A CEMIP CHAC1 CTH CXCL2 CXCL3 CXCL8 DDIT3 DDIT4 DNAJB1 DNAJB4
DNAJB9 DSP DST DUSP1 EGFR EIF1 EPHX1 FOLR1 FTH1 FZD10 GCLC GCLM GPM6B GPR137B GREM1 HERPUD1 HLA-DQA1 HMOX1 HSP90AB1 HSPA6 HSPA8 HSPB8 ID4 IDUA IER5
IFI27 IGKV1-5 IGKV4-1 IGL IL32 IL6 ISG20 JCHAIN JUN JUNB JUND KCNK1 KLF4 KLHL24 KRT14 KRT5 KRT6A MAFF MLLT11 MT1M NCOA3 NDRG1 NDRG2 NPC1 NR4A2
NTRK2 OXSR1 P4HA2 PDGFA PLPP3 PPP1R15A PTN RHCG SAT1 SEL1L3 SERINC5 SERTAD2 SFN SIK1 SLC7A11 SPEN SPRR3 SQSTM1 STC2 TICAM1 TNFAIP3 TP63 TXNRD1 UCHL1 VCAM1
ZFP36 ZFP36L2

Decreased expression (73):
NREP CDC25B EPB41L4B CENPA SERPINE1 CCNA2 NRP1 ALDH1A3 ADH1B HOXA10 SRPX QPCT DPYSL3 ADA PSPH B3GNT1 DLGAP5 H2BC5 SMARCA1 POSTN KIF20A SOX11 PCP4 ADO MRPS16
PODXL RGS2 IFITM3 H2BC12L NRIP1 EZH2 PLK1 VCAN AHNAK2 AURKA CTSC FLRT2 CDA LGALS3 TSPAN8 PRKAR2B TASOR HMMR IFITM2 PTTG1 RARRES1 CAV1 NPY GPX3 LAMB1
ARHGDIB NCAM1 LGALS1 HMGB3 CTSH HOXA11 APMAP SPDL1 HMGA2 MFAP4 DDX50 SEPTIN7 BASP1 DHRS2 SUB1 ADIPOQ ECD IL13RA2 CHRDL1 CCND2 PEG10 BMI1 CCNF
